Organism: Homo sapiens
Source: Enrichr library LINCS L1000 Chem Pert
Set type: genes differentially expressed after treatment with a drug or compound
Resource: https://clue.io/

Up-regulated or higher (79):
ABCA5 ADCY2 ADRA2A ADRA2B AK2 AKAP13 AP1M2 AP2S1 APMAP APOC4 ARHGAP33 ASH1L ASRGL1 ATP11A ATP2B1 ATP2B3 ATP8A1 ATXN2L B9D2 BAHCC1 BCLAF1 BRCA2 C11orf71 CAPN10 CCDC59
CCDC91 CCHCR1 CCKAR CCL25 CCND2 CCR9 CD44 CD7 CDADC1 CDH3 CHD8 CLN8 CYLD DBH DUSP5 ELAVL1 EN1 EPOR FAM153A FBXL12 GRID2 GUF1 GYPA H2BC8 HDC
HEMK1 HOMER2 HSD17B11 IL22RA1 JPT2 KBTBD2 LAP3 LDB1 MAP2K2 MEIS3P1 MNAT1 MTMR7 NBR1 NCR3 NRSN2 PCDH7 PTK2B PTPN22 REEP5 SLC27A3 SLC5A6 SMC1A TAF4 TCERG1 UTP14A
XPNPEP2 ZWILCH ZXDB ZXDC

Down-regulated or lower (53):
ACO2, ADAM3A, ADH5, ALDH6A1, AP3S2, ATP8B4, BAD, CD63, CENPC, CHI3L1, CHST3, COPB2, CRK, CRYBB1, CTSD, DAXX, DFFB, DKC1, DNAJB1, EED, EGFR, EML3, EPRS1, ERBB2, EZR,
FLJ11292, FPGT, G3BP2, GALE, GFPT1, HFE, HROB, HSPH1, IGHM, IL12A, IPO7, ITSN1, KIF14, KIFBP, MELK, NALF2, NOP14-AS1, NTRK2, PSMD10, RAB27A, RETREG2, RFX5, RPL39L, STAT5B, TDRD3,
TIMM17B, TLE1, TSPAN4

Set: CPC006 SW620 6H-rottlerin ncgc00025228-11-9.68
